Gene list: bendroflumethiazide-3934
Species: Homo sapiens
Database: Harmonizome dataset CMAP Signatures of Differentially Expressed Genes for Small Molecules
Set type: small molecule perturbation
Association: gene-small molecule associations by differential expression of gene following small molecule perturbation
Measurement: gene expression by microarray

Increased expression (97):
SLC7A7, DLK2, ALDH1B1, SLC39A9, FGF16, ENPP2, SOX2, GFI1, ERCC2, LPAR3, ATP11A, IL36RN, MTSS1, PIP, SYNDIG1, CA9, PRKAG2, FGF5, PPARD, SFTPB, MEGF6, GRM4, KCNA5, HGD, STIM1,
HIF3A, LOC440895, SLC6A13, LIMK1, RNASE2, HOXB5, PLEKHF1, CCDC70, GNAO1, INPP5J, LAG3, SEMA6A, AFF1, CASP2, DRICH1, TBCD, NEUROG1, SOX10, HCLS1, GRIP2, WNT16, PLK3, REM1, C4BPB, WHRN,
ICOSLG, TP63, SLC12A4, OR2H2, CNKSR2, COMT, UBA6, JMJD6, FAM182B, ZC3H7B, C3, CCL16, EMP1, WNT8B, NTRK2, URB1, PNPLA3, AEBP1, CYP2B7P, PPP1R12B, COL1A1, PPP2R5B, ASIC4, HSPG2, FSHB,
ADRA1B, C5AR1, SERPINB13, NRP1, FST, HTR6, EFNB1, TRIM38, NMNAT2, NDUFB7, GHRHR, IL22RA1, BNC2, ICA1, KIR2DS1, FCMR, INHBE, SERHL2, PSAT1, PKD1, ARHGEF28, GDPD2

Decreased expression (97):
SERPINA5, USB1, EXO5, ATAT1, C5AR2, NLGN1, FBXW4P1, GATA4, CAMK1, PCDHB13, FOXI1, ADAM15, KANSL1L, ZDHHC14, TM4SF4, IFNA17, NOTCH4, RHBG, IL4R, BAHCC1, XDH, CD82, NPY4R, BMP4, ZNF573,
MAPKBP1, TOM1, MTA2, TAS2R10, GFPT2, RIBC2, TLR2, FLJ11710, DHX35, UBQLN4, LGALS4, GPRC5D, USP19, FFAR2, ABCA7, SLC7A9, CYP17A1, DYSF, CEP295, BCO1, CD34, TRPM4, TEP1, DAGLA, IL1RAPL2,
KCNK2, ZNF747, RAB30, RPL23AP32, CIDEB, ANKRD2, RHPN1-AS1, ITIH2, EXD3, JAM3, BTF3P12, BMERB1, ZNF682, KCNMB1, GNG4, IRF6, ALOX15, FAM76A, ATP10D, SLC10A1, TESC, RAD54L2, TNFRSF8, SEMA6D, SAG,
H2AC13, HP1BP3, RHOBTB2, TBC1D19, KHDRBS3, H2BC4, CILP, KLF8, FKBP10, MX2, ALPK1, MFGE8, SCGB2A2, OR7E156P, CARTPT, CNTFR, ZNF37BP, CDK3, VAV1, DNAJA4, WDR76, QPCTL
